Gene set: ZACN
Species: Homo sapiens
Database: Enrichr library LINCS L1000 CRISPR KO Consensus Sigs
Set type: genes differentially expressed after knockdown, knockout, mutation or overexpression of the named gene
Resource: https://maayanlab.cloud/sigcom-lincs/#/Download

Up-regulated or higher (243):
ABHD4, ACP5, ACTA1, ADD2, AEBP1, AGR2, AKR1B10, AKR1C3, ALDH3A1, ALDH3A2, ALDH5A1, ANOS1, AOC1, APOLD1, AQP1, ARHGEF3, ARHGEF9, ARL14, ARMCX3, ARPP19, ATG3, ATP10B, BANK1, BIRC3, CALCRL,
CAPNS1, CASP10, CCDC88C, CCN2, CCND2, CCNG2, CD200, CD52, CD55, CD93, CDC42, CDH17, CEACAM1, CEACAM5, CEACAM6, CEACAM7, CEP68, CERS6, CFTR, CH25H, CHP1, CHPT1, CHST15, CKB, CKM,
CLCA4, CLCN3, CLDND1, CLIC5, COCH, COL2A1, COPS2, CORO1C, CRCT1, CRIP1, CTSE, CXCL13, CXCL14, DAPK1, DCTN4, DEFB4A, DES, DNAJA3, DNAJC7, DPYSL3, DUOX2, EAF2, ECM1, EGR2, EMP1,
EPCAM, EPHB2, ESRP1, FABP1, FABP7, FAR2, FCRL2, FERMT1, FN1, FRS2, FRZB, FXYD3, FZD5, GAB1, GATA6, GCNT3, GIMAP4, GIMAP6, GJA1, GNAS, GPA33, GPRC5A, GRHL2, GSN, GSPT2,
GSTA4, HEPH, HOPX, HOXB13, HOXB7, HPGD, HSPB8, ID1, ID3, IFT57, IGFBP5, IL13RA2, IL2RG, IL32, ISG20, ITGA6, ITGB1BP1, JCHAIN, JPT1, KLF4, KLK10, KPNA4, KRT20, LAMP3, LAX1,
LEF1, LGALS4, LMO3, LMO4, LRP4, LY6D, MALL, MAOA, MAP4K4, MAP7, MCL1, MEF2C, MICAL2, MMP11, MMP12, MPHOSPH8, MSLN, MUC13, MYBPC1, MYH10, MYL1, MYL2, MYO1B, MZB1, NDNF,
NEBL, NEDD9, NFE2L3, NOX1, NPY1R, NRN1, NTRK2, NUDT4, NUSAP1, OGT, PAGE4, PALLD, PCDH9, PCMTD2, PCP4, PDE4B, PDLIM3, PGD, PGGHG, PI3, PIP5K1B, PLA2G2A, POF1B, POU2AF1, PRDX1,
PREPL, PSAT1, PSMA1, PSMD10, PTBP3, PTPRO, RAD23B, RAPGEF2, RFC5, RMND5A, RNF144A, RSAD2, RUBCNL, S100A10, S100A7, SCN3A, SCNN1A, SEMA4D, SERINC5, SERPINA1, SERTAD2, SFTPA2, SFTPB, SH3BGR, SIAH2,
SIRT3, SLC26A3, SLC27A2, SLN, SORD, SPARCL1, SPINK5, SPON1, SPRR1A, SPRR1B, SPRR2B, STARD5, STK24, STX12, SVIL, TAF9B, TGM1, TGM3, TM4SF1, TMPRSS11E, TMPRSS2, TMPRSS4, TNFSF10, TNNC1, TNNC2,
TNNI1, TNNT1, TPD52, TRIM16, TSPAN13, TSPAN6, TSPAN7, TSPAN8, TTN, UBE2E1, UGT2B17, UQCRC2, VBP1, VDAC1, WEE1, XPO7, YBX3, ZNF106

Down-regulated or lower (247):
EYA2, IGFBP1, TIMM22, HP, CRABP2, AMBP, PTN, FPR1, CSF3R, GNG11, PDIA4, CENPT, SOAT1, SMURF2, EML3, CRISP3, APOC2, SLIT2, PLAAT4, HBD, TPCN1, GPR183, DEGS1, TMED1, DAB2,
CALR, ZNF580, FTH1, DEFB1, DKK4, MS4A3, BHMT2, S100A11, NUPR1, SALL1, CPS1, PPP1R14B, SERPINB2, HAL, PHACTR2, IPO9, GATM, SFRP1, ETV5, SPON2, ABCB1, MGLL, PCDH17, GSTT1, ORAI3,
MBOAT7, TLR5, PECR, IARS2, COBL, CRABP1, SGCE, TRIM28, KRT8, VEGFB, ROBO1, ELF5, ATP2B2, PUF60, PABPC4, NAV2, SLC25A13, PCNA, CTSF, SCGB1D2, AZGP1, CD36, CTSZ, BTG1, RNF24,
CEBPA, SLC2A10, MELK, GPR20, FAM149A, ZIC1, CTSA, SLC4A4, VEGFC, PRDX2, IL7R, ASPH, SNRPB, ECHDC3, ANKRD11, PVALB, NOTCH2NLA, FST, DNAJB14, HSPA2, LYN, IRX5, DKK1, NDE1, METRN,
BASP1, LTF, MBP, ADAM9, APMAP, EFHC2, SORL1, LDOC1, ARHGEF40, CLDN10, AMIGO2, MAB21L1, F3, G0S2, CGA, TSPAN5, EMX2, SPART, FZD2, SLC27A3, SOX13, GDPD5, CUL9, ACADVL, SCGB2A1,
RBP4, SNCA, DSP, LEPROT, HAMP, FRMD4A, CX3CR1, DLK1, RECK, TMPRSS3, MEIS1, PLPP3, LAMB1, UAP1, NME5, TF, CLEC11A, DIXDC1, NOP56, IKZF1, TNFRSF11B, S100A9, EVC, RHOBTB1, PLOD2,
QKI, PEG3, HYOU1, BRD2, TMT1A, TMEM223, AREG, GOLGA8A, TMEM231, SAC3D1, EPHX1, ACSL1, QSOX1, NBPF10, GAS6, KRT7, EPB41L1, CPM, UCP2, TFPI2, CFD, MSRB1, CTSC, PTX3, TMX4,
TOMM34, SMAD7, MNDA, IL1R1, PLIN2, AZU1, ASRGL1, PPIE, LIMCH1, SMARCA1, ALOX5AP, GAREM1, FADS1, PROM1, AKR7A2, DSE, SERPINE2, MFAP3L, ADGRL2, PF4, BRD4, DPYD, CITED2, SRPX, RGS16,
DHRS2, ZNF91, CDH2, BAMBI, FGL1, PDGFRA, SCGB2A2, CLU, RTN2, LITAF, ARPC1B, PLAGL1, PDLIM4, TSPAN4, HOMER3, FBN2, SLC75A1, CD84, PRKCSH, SAMSN1, AUTS2, CHI3L1, OTUB1, MAP9, ANPEP,
ZNF83, FEN1, EREG, TSPYL5, ANO1, PPIF, ZNF544, RGS3, ZNF331, PERP, VTCN1, TLN1, ARHGAP22, ELOVL2, DPM3, PEG10, VPS16, IQGAP2, STX4, CSRP1, KRT23, MFAP5
